Crispr-Based Screen Kat7 Driver GSE124197 3
Homo sapiens, Enrichr library RNAseq Automatic GEO Signatures Human

Study: GSE124197
Set type: genes differentially expressed between conditions of a GEO RNA-seq study

Up-regulated or higher (250):
ADA, ADM, AHRR, ANLN, AP2M1, APOBEC3C, APOO, ARHGAP11A, ARID3A, ARL2, ARMCX4, ASIC1, ASPM, ATN1, BAHCC1, BDKRB2, BDNF, BEX3, BIRC5, BNC2, BTBD19, C11orf87, CACNG7, CACNG8, CCDC85B,
CCNB1, CCNB2, CCND1, CDC20, CDCA7, CDCP1, CDH10, CDK1, CDK16, CDKN1A, CDKN2A, CDKN2C, CENPF, CHLSN, CHTF18, CIT, CITED2, CLDN11, COLEC12, COPS9, CPA4, CYGB, DCHS1, DEK, DEPDC1,
DLGAP5, DLX1, DLX2, DMWD, DNMBP, DNMT1, DOCK10, DOK1, DRAP1, DRP2, DUSP4, EID1, EPB41L3, EPHB2, ERH, F2RL2, FAM171A1, FAM171A2, FAM43A, FBL, FBXL19, FHL2, FJX1, FOSB, FOSL1,
FOXM1, FRMD4A, FUS, FUT8, GALNT10, GALNT5, GALNT6, GDF5, GLIPR1, GLIS1, GPSM1, GRK5, GSTM1, GTF2A2, GTSE1, H2AX, H2AZ1, HMGB1, HMGB2, HMGN1, HNRNPA1, HNRNPD, HSBP1, IGF2BP3, IGFBP5,
IRF2BPL, ITPRID2, KCNMA1, KDM5C, KIAA1755, KIF20A, KIFC1, KITLG, KLF2P1, L1CAM, LAMC1, LCN9, LDB1, LDHB, LIMD2, LMNB1, LPCAT2, LRIG1, MAB21L1, MAB21L2, MAD2L1, MBOAT7, MCRIP1, MEST, MKI67,
MLPH, MMP1, MSX1, MYBL1, MYOF, NASP, NAV1, NCAPD2, NCAPG2, NCOR2, NETO1, NHS, NHSL2, NPTX1, NQO1, NR2F2, NR4A1, NR4A2, NRP1, NSD2, P3H2, PABIR2, PALM, PAMR1, PAPPA,
PBK, PCDHB16, PCDHB2, PCDHGB6, PCDHGB7, PCGF2, PCNA, PFKM, PIK3R3, PIN1, PLAU, PLEKHG5, PLK1, PLXDC1, PMAIP1, POTEF, PPP1R9B, PRC1, PRR11, PRRT2, PTMA, PTPN14, PTTG1, RAB13, RBFOX2,
RBPJ, RGS10, RIN2, RING1, RNF152, RNF182, RPL13A, RPL27, RPL31, RPS27, RPS3, RRM2, RUSC1, RXRB, SACS, SAPCD2, SCD5, SCG2, SCUBE3, SEMA3A, SEMA6B, SEMA7A, SERPINB7, SFRP1, SGIP1,
SHC3, SHISA2, SHROOM2, SIX1, SKA2, SLC6A15, SLC6A6, SNED1, SOCS5, SOX11, SPAG5, SPHK1, SPINDOC, SRGAP2, SSXP10, STC1, STMN1, STMN2, STX1A, STX1B, SYNGAP1, TACC3, TFAP2C, TGFBI, TIPARP,
TMEM158, TMSB4X, TNFRSF10D, TNFRSF19, TNFRSF25, TNNT1, TOMM7, TOP2A, TPX2, TRAM2, TRH, TRHDE, TRIM62, TRMT112, TRO, TSPOAP1, TUBA1B, UBE2S, VANGL2, VEGFA, WNT5A, WNT5B, ZIC2, ZMIZ1, ZNF703

Down-regulated or lower (250):
ABAT, ABCC2, ABCC3, ACAA1, ACAA2, ACOX1, ACP2, ACSL1, ACSS3, ACY1, ADGRE5, ADGRG6, AFDN, AFF1, AGFG1, AGPAT2, AGT, AK4, ALDH8A1, AMBP, ANGPTL4, ANKRD1, ANPEP, ANXA4, ANXA7,
AOX1, APOB, APOC1, ARHGEF10L, ARHGEF18, ASS1, ATP13A3, B2M, B4GALT1, BAAT, BAMBI, BCL2L1, BICC1, C1R, C1S, C2, C3, C4A, C4B, CAT, CCDC50, CD24, CD68, CD9, CDH1,
CDH2, CEBPD, CELSR1, CEMIP2, CERS2, CFI, CLDN1, CLDN4, CLSTN3, CLU, COMT, CPT1A, CREG1, CRYL1, CSF1, CTSD, CYREN, CYSTM1, DAAM1, DHCR24, DHCR7, DHRS7, DSG2, DTNA, EBP,
ECH1, ENTPD5, EPB41, ERBB3, ERN1, ESRP2, F11R, FADS3, FAM107B, FASN, FDFT1, FDPS, FGA, FGG, FKBP5, FLRT3, FNIP2, FTCD, FTL, FUCA1, GAA, GCLC, GFUS, GGCX, GPR108,
GSTT1, HERPUD1, HLA-A, HLA-C, HPN, HSD17B11, HSD3B7, HSPB1, HYOU1, ICAM1, IFNAR2, IGF2R, IGFBP2, IL32, IL6ST, IQGAP2, ITGAV, ITIH4, KANK1, KIAA0930, KIF13B, KIF21A, KLF13, KLHL5, KRT18,
KRT19, KRT8, KYNU, LAMC2, LGALS3BP, LGALS8, LIPA, LPCAT1, LPGAT1, LRRC8A, LSR, LTBR, MAN2A1, MANSC1, MAPK13, MGST1, MGST2, MMP15, MPPE1, MT1E, MT2A, MTRNR2L12, MYL12B, MYO1B, MYO6,
MYORG, MYRF, NAMPT, NEK6, NEU1, NHERF1, NHSL1, NHSL3, NIT2, OPLAH, OPTN, ORM1, ORMDL3, P2RX4, P4HB, PCK2, PCSK6, PDIA5, PHLDB2, PLEKHA1, PLG, POR, PROC, PROS1, PRXL2A,
PTP4A1, PTPN3, PTPRM, PXDC1, QPRT, RAB11FIP1, RAB43, RASEF, REPS2, RFFL, RHOB, RNF103, RPS6KA3, RRAS2, RTKN, SACK1G, SCARB1, SDC4, SELENOP, SEMA4G, SEPHS2, SERPINF1, SERPING1, SGPL1, SH3D19,
SHC2, SIL1, SLC25A13, SLC30A1, SLC35C1, SLC39A14, SLC40A1, SLC43A1, SLC46A1, SLC4A4, SLC67A1, SNTB1, SOD2, SORBS2, SORT1, SPATA20, SPATS2L, SPINT2, SPON2, SPSB1, SQOR, SREBF2, ST6GAL1, STEAP1, STIM1,
STK40, STOM, SYNGR2, SYNPO, TF, THUMPD3, TJP2, TLE1, TMBIM1, TMBIM6, TMEM123, TMT1A, TNIK, TNIP1, TOR4A, TPST2, TRIM24, TST, TTC38, VNN1, WWC1, WWP1, XBP1, ZNF562, ZXDB
